# LRP6

Organism: Homo sapiens
Source: Harmonizome dataset CM4AI KOLF21J CRISPRi Gene Perturbation Atlas
Set type: gene perturbation
Association: gene-gene perturbation associations by differential expression of gene A following perturbation of gene B
Measurement: gene expression by RNA-seq

low density lipoprotein receptor-related protein 6. This gene encodes a member of the low density lipoprotein (LDL) receptor gene family. LDL receptors are transmembrane cell surface proteins involved in receptor-mediated endocytosis of lipoprotein and protein ligands. The protein encoded by this gene functions as a receptor or, with Frizzled, a co-receptor for Wnt and thereby transmits the canonical Wnt/beta-catenin signaling cascade. Through its interaction with the Wnt/beta-catenin signaling cascade this gene plays a role in the regulation of cell differentiation, proliferation, and migration and the development of many cancer types. This protein undergoes gamma-secretase dependent RIP- (regulated intramembrane proteolysis) processing but the precise locations of the cleavage sites have not been determined.[provided by RefSeq, Dec 2009] (NCBI Entrez Gene Database, 4040)

Increased expression (265):
ELAVL4, CES5A, WT1, KCNJ9, PDE7B, SULT1A2, XCL1, ASB14, ADH1C, ASPA, DIRAS3, TNFSF10, OR10A2, OR10A6, NXPH3, USH1G, FAM187B, SELPLG, NOTO, SLC6A7, FAM180A, ZSCAN5B, SCCPDH, ROBO4, RXFP2,
IGFL4, MYOM3, REN, TRPV3, FAM9B, STAP1, BOLA2, RAMP1, TWIST1, GRM6, FXYD3, KRTAP13-4, PSD4, AREG, OR6B1, ABCA4, AIPL1, SP6, GUCY2D, B3GALT2, HCST, RGPD1, TTLL2, LGI1, SHD,
MSI2, BFSP2, LGALS4, LGALS2, MEIOB, LOC390937, PRR20G, EPOP, VSIR, GIPC3, FKBP6, ALX1, LDB2, BNC1, SPI1, RHCG, MLN, SMLR1, DEPP1, LORICRIN, PLAAT2, TMT1B, LOC124902436, INSYN1, MINDY4B,
CFAP276, TEX13D, CFAP107, SPACDR, CABCOCO1, KASH5, PLPP4, MIPEP, WDR64, PIRT, PRR4, PIWIL1, BHLHA9, TLR5, COXFA4L2, SCRT2, IL31RA, MAG, THPO, OR7C1, MAGEB3, CCR3, CLDN23, SORL1, RAB36,
OR52E5, TBX10, UGT2A1, ACE2, PCDHGC3, WNT9B, STARD6, LIN28B, UTS2, NR0B1, CAPN11, NIM1K, CD52, NPBWR1, MAB21L3, TRIM55, C2CD4D, PCDHGA2, PRR23A, LYL1, PPP1R14C, LRRK2, CATIP, HKDC1, OAZ3,
SLC13A4, CMC1, S100A14, KCNS1, BTNL3, BTNL9, C11orf97, TPSG1, RTBDN, GOLGA6A, ADAM8, KLK4, SLCO2B1, HMGB4, MYADML2, TSPAN19, POU4F1, HLA-G, SERPINB2, SERPINB8, CCDC78, TEX29, TMEM164, DAG1, AKR7A3,
HSD11B1, MESP1, COL9A2, ZGLP1, RBM23, SCNN1B, GDPD4, AGAP2, PLA2G12B, DLX3, PRSS38, IBSP, ART1, CD177, MAGEB17, CMTM5, CD80, TRPM1, ECM1, FGF10, NPAS4, SAAL1, HHIPL2, DNAH8, FADS6,
POU3F2, MAEL, PLGLB2, MFSD6L, SLC51B, ESAM, SERPINC1, SLCO1C1, TMEM156, CCL25, PTPN7, DYTN, LRRC38, RPA4, LRRC32, SPAM1, PMP2, FRMPD2, KCNH4, CREBBP, SLC41A3, AFG2A, ZBED8L, BIRC5, CDC50B,
CORIN, PFDN2, THSD7A, CDYL, TOP2A, DVL3, MON1A, UNC119B, COX8A, ZNF780A, NUP160, P2RY14, C21orf58, ESYT3, SNX25, ARL16, IDH3A, CHODL, MAP4K3, ICE2, SLC12A8, ADGRL3, STARD3, RTN4IP1, TMEM108,
ZC3H10, ATPSCKMT, TOMM40L, MMP16, SACS, ANKHD1, VMA21, STXBP1, MPHOSPH8, C6orf62, TRIM25, EP400, ST6GALNAC3, FBXO44, FRAT2, TIAL1, RHPN1, SPATA1, DCK, POLR1F, UBXN8, MTARC2, LEMD2, TMC5, HMG20A,
ABCE1, C2CD5, NMNAT1, ATP6AP2, CASP8AP2, HTR2B, ZBTB22, PRKAR2B, TRAM1L1, CLDN1, PCCA, DNAJB9, ADARB2, LRRC75A, CAVIN4

Decreased expression (117):
- FZD9 (frizzled class receptor 9)
- NANOGP8 (Nanog homeobox retrogene P8)
- PIGA (phosphatidylinositol glycan anchor biosynthesis class A)
- PPFIA2 (PPFI scaffold protein A2)
- SLCO2A1 (solute carrier organic anion transporter family member 2A1)
- USP27X (ubiquitin specific peptidase 27 X-linked)
- LCORL (ligand dependent nuclear receptor corepressor like)
- PPEF1 (protein phosphatase with EF-hand domain 1)
- ZSCAN29 (zinc finger and SCAN domain containing 29)
- ZNF263 (zinc finger protein 263)
- FOXO4 (forkhead box O4)
- DNAJB2 (DnaJ heat shock protein family (Hsp40) member B2)
- ZNF816 (zinc finger protein 816)
- ZBED3 (zinc finger BED-type containing 3)
- CHRM2 (cholinergic receptor muscarinic 2)
- LRP6 (LDL receptor related protein 6)
- LRP3 (LDL receptor related protein 3)
- BCL2L14 (BCL2 like 14)
- LYPD1 (LY6/PLAUR domain containing 1)
- HIVEP3 (HIVEP zinc finger 3)
- JADE3 (jade family PHD finger 3)
- GBGT1 (globoside alpha-1,3-N-acetylgalactosaminyltransferase 1 (FORS blood group))
- KCP (kielin cysteine rich BMP regulator)
- STAT4 (signal transducer and activator of transcription 4)
- TRAPPC14 (trafficking protein particle complex subunit 14)
- HAPLN1 (hyaluronan and proteoglycan link protein 1)
- CXCL17 (C-X-C motif chemokine ligand 17)
- SSR3 (signal sequence receptor subunit 3)
- TMEM37 (transmembrane protein 37)
- USB1 (U6 snRNA biogenesis phosphodiesterase 1)
- SCARF2 (scavenger receptor class F member 2)
- PSMD11 (proteasome 26S subunit, non-ATPase 11)
- SYP (synaptophysin)
- RIMS1 (regulating synaptic membrane exocytosis 1)
- ZNF433 (zinc finger protein 433)
- HTRA2 (HtrA serine peptidase 2)
- DDX41 (DEAD-box helicase 41)
- EIF4A1 (eukaryotic translation initiation factor 4A1)
- FKTN (fukutin)
- UMAD1 (UBAP1-MVB12-associated (UMA) domain containing 1)
- FKBP8 (FKBP prolyl isomerase 8)
- MYO1E (myosin IE)
- HSPD1 (heat shock protein family D (Hsp60) member 1)
- HPS3 (HPS3 biogenesis of lysosomal organelles complex 2 subunit 1)
- NAT14 (N-acetyltransferase 14 (putative))
- DFFA (DNA fragmentation factor subunit alpha)
- LGALS14 (galectin 14)
- BDH1 (3-hydroxybutyrate dehydrogenase 1)
- ARRDC2 (arrestin domain containing 2)
- SPAAR (small regulatory polypeptide of amino acid response)
- LRRC63 (leucine rich repeat containing 63)
- NAGS (N-acetylglutamate synthase)
- RNF112 (ring finger protein 112)
- RGS14 (regulator of G protein signaling 14)
- UBE2QL1 (ubiquitin conjugating enzyme E2 QL1)
- IL16 (interleukin 16)
- PRRT1 (proline rich transmembrane protein 1)
- TSLP (thymic stromal lymphopoietin)
- MAP1LC3C (microtubule associated protein 1 light chain 3 gamma)
- PLEKHG4 (pleckstrin homology and RhoGEF domain containing G4)
- RPH3A (rabphilin 3A)
- SHANK1 (SH3 and multiple ankyrin repeat domains 1)
- ARL11 (ARF like GTPase 11)
- JHY (junctional cadherin complex regulator)
- H4C2 (H4 clustered histone 2)
- INKA1 (inka box actin regulator 1)
- DNAJB7 (DnaJ heat shock protein family (Hsp40) member B7)
- HDAC5 (histone deacetylase 5)
- KCNF1 (potassium voltage-gated channel modifier subfamily F member 1)
- CUTC (cutC copper transporter)
- MADCAM1 (mucosal vascular addressin cell adhesion molecule 1)
- CAMK1G (calcium/calmodulin dependent protein kinase IG)
- SSUH2 (ssu-2 homolog)
- EVI2A (ecotropic viral integration site 2A)
- GALK2 (galactokinase 2)
- FGF8 (fibroblast growth factor 8)
- VEGFC (vascular endothelial growth factor C)
- TNNT1 (troponin T1, slow skeletal type)
- C19orf25 (chromosome 19 open reading frame 25)
- RPS2 (ribosomal protein S2)
- ILRUN (inflammation and lipid regulator with UBA-like and NBR1-like domains)
- H3-3B (H3.3 histone B)
- TCHP (trichoplein keratin filament binding)
- RNF146 (ring finger protein 146)
- CASP3 (caspase 3)
- CILK1 (ciliogenesis associated kinase 1)
- TEDC2 (tubulin epsilon and delta complex 2)
- CLK2 (CDC like kinase 2)
- LY6G5B (lymphocyte antigen 6 family member G5B)
- ELMOD3 (ELMO domain containing 3)
- CA3 (carbonic anhydrase 3)
- GDPD5 (glycerophosphodiester phosphodiesterase domain containing 5)
- MITF (melanocyte inducing transcription factor)
- MRPL15 (mitochondrial ribosomal protein L15)
- EPM2A (EPM2A glucan phosphatase, laforin)
- ZC2HC1A (zinc finger C2HC-type containing 1A)
- BRD10 (bromodomain containing 10)
- RAB4A (RAB4A, member RAS oncogene family)
- GLTP (glycolipid transfer protein)
- MBOAT2 (membrane bound glycerophospholipid O-acyltransferase 2)
- GRM8 (glutamate metabotropic receptor 8)
- LRATD1 (LRAT domain containing 1)
- CFAP96 (cilia and flagella associated protein 96)
- CDON (cell adhesion associated, oncogene regulated)
- GDF15 (growth differentiation factor 15)
- SLC10A4 (solute carrier family 10 member 4)
- FBXL19 (F-box and leucine rich repeat protein 19)
- HCFC1 (host cell factor C1)
- ATXN7L1 (ataxin 7 like 1)
- ZNF681 (zinc finger protein 681)
- SOBP (sine oculis binding protein homolog)
- AASDHPPT (aminoadipate-semialdehyde dehydrogenase-phosphopantetheinyl transferase)
- SSBP4 (single stranded DNA binding protein 4)
- PHF7 (PHD finger protein 7)
- TMEM187 (transmembrane protein 187)
- ZC3H12B (zinc finger CCCH-type containing 12B)
- SLC35H1 (solute carrier family 35 member H1)
